# Kawasaki Disease Coronary Artery GSE64486

Organism: Homo sapiens
Source: Enrichr library RNA-Seq Disease Gene and Drug Signatures from GEO
Set type: genes differentially expressed between conditions of a GEO RNA-seq study
Resource: http://www.ncbi.nlm.nih.gov/geo/

Up-regulated or higher (497):
ACAN, ACTA2, ACTC1, ADAM28, ADAMTSL3, ADAP1, ADGRF2P, AEBP1, AKNA, ALPK1, ANKRD36BP2, ANKRD36C, ANKRD44, ANKRD6, ANO1, ANTXR1, APOB, ARHGAP15, ARHGAP30, ARHGEF6, ARHGEF9, ART4, ASPN, ASTN2, ATAD3C,
ATF7IP, ATM, ATRNL1, ATXN1, ATXN3, BCL11B, BCL2, BGN, BIRC3, BMP10, BORCS8, BTBD19, BTN3A1, BTN3A2, C12orf75, C1orf198, C1QTNF7, C9orf152, CADPS, CALD1, CAMK1D, CAMK4, CARD10, CARINH, CCDC3,
CCDC80, CCN2, CCN3, CD226, CD300E, CD47, CD69, CD74, CD84, CDH11, CDH13, CDH8, CDR1, CEP126, CERKL, CFAP70, CHRM2, CIITA, CLDN1, CLEC2B, CLEC2D, CLEC5A, CMKLR1, CNNM2, CNTRL,
COL12A1, COL14A1, COL15A1, COL16A1, COL1A1, COL1A2, COL21A1, COL8A1, COL8A2, COL9A1, CORIN, CPED1, CPXM2, CRISPLD1, CSMD1, CSTPP1, CX3CR1, CXCL13, CXCL14, CXCL9, CXCR4, CYP4V2, CYTIP, DACT1, DDX17,
DDX60, DDX60L, DENND2D, DGKA, DKK3, DMD, DOCK10, DPPA4, DPY19L2, DPY19L2P1, DPYSL3, DSC1, DSTN, DYRK2, ECM2, EDIL3, EFEMP1, EFHD1, EGR1, EHBP1L1, EIF2AK2, ELN, EMX2, ENTPD1, EPB41L2,
EPHA4, EPSTI1, ERAP2, ERCC6, EVL, EXT1, FAM184B, FANCC, FAP, FAT1, FBXO32, FCGR2A, FCGR2C, FCGR3A, FCN1, FCRL5, FGF1, FGF14, FGF23, FGL2, FHL1, FILIP1L, FLRT2, FMNL3, FMOD,
FN1, FNBP1, FNDC1, FOS, FOSB, FOXC1, FPR3, FREM1, FRK, FRY, FRZB, FUS, FYB1, GAB1, GABRA2, GABRP, GBP1, GBP2, GBP4, GBP5, GDF7, GEM, GGTA1P, GIMAP4, GLS,
GOLGA2, GOLGA8B, GON4L, GPC2, GPRASP1, GPRC5A, GPRIN3, GRM2, GUCY1A1, GVINP1, HAPLN1, HCLS1, HDAC9, HEPACAM, HERC6, HERPUD1, HHLA1, HLA-DMB, HLA-DPA1, HLA-DPB1, HLA-DQA1, HLA-DQB1, HLA-DRA, HLA-DRB1, HLA-F,
HLA-V, HMCN1, HOXB13, HTRA1, IFI44, IFI44L, IFI6, IFIH1, IFIT1, IFIT2, IFIT3, IFT81, IGFBP7, IGHA1, IGHG1, IGHG2, IGHG3, IGHG4, IGHM, IGKC, IGKV3-20, IGLC1, IGLC2, IGLC3, IKZF1,
IKZF2, IKZF3, IL10RA, INHBA, IQCN, IQGAP2, IRAG1, IRF4, ITGA1, ITGA11, ITGA4, ITGA8, ITGBL1, ITK, ITPR1, JAML, JCHAIN, KCNJ3, KCNJ6, KCNK6, KCNMA1, KCNMB1, KIAA1671, KIF13A, KLF12,
KRT26, KYNU, LCP2, LDLRAD4, LEF1, LMOD1, LRAT, LRRC37A4P, LRRC69, LRRK1, LST1, LTBP1, LTBP2, LUM, MAP1A, MARVELD1, MEF2C, MFAP4, MFAP5, MFGE8, MGP, MICAL2, MMP16, MPEG1, MROH7,
MS4A1, MS4A6A, MSX1, MT-ATP6, MT-ATP8, MT-CO1, MT-CO2, MT-CO3, MT-CYB, MT-ND1, MT-ND2, MT-ND3, MT-ND4, MT-ND4L, MT-ND5, MT-ND6, MTATP6P1, MTND2P28, MTRNR2L11, MX1, MX2, MXRA5, MYH10, MYH11, MYL7,
MYLK, MYLK3, MYO1D, MYOCD, NAGK, NBPF19, NDP, NEB, NEO1, NET1, NEUROD2, NFASC, NHS, NIPSNAP1, NLRC5, NOTCH2NLA, NPM1P40, NPPA, NR1D2, NRK, NUPR1, OAS1, OAS2, OAS3, OGN,
OMD, P4HA2, PAM, PARP11, PARP12, PARP14, PARP9, PARVG, PCYT1B, PDE10A, PDE5A, PDGFA, PDLIM3, PDP2, PFN2, PGPEP1, PGR, PI16, PIPSL, PLA2R1, PLBD2, PLCE1, PLS3, PLXDC2, PLXNC1,
PMEPA1, PNISR, PNN, POSTN, POU2AF1, PPIAL4G, PPIG, PPP1R12B, PPP1R3C, PRDM6, PRELP, PRKAA2, PRKCB, PRKG1, PRMT2, PRRG3, PRSS23, PRSS35, PSG2, PTGIS, PTPRC, RAB23, RAB30, RABGAP1L, RASGEF1B,
RASGRP1, RBM47, RCAN2, RELN, RESF1, REXO1L1P, RGS1, RGS4, RGS5, RIGI, RIMKLB, RIPOR2, RNF152, RNF213, RNFT2, ROBO2, ROCK1P1, RP11-124L9, RP11-1264N5, RP11-38O23, RP11-466H18, RP11-572P18, RP11-619A10, RP11-814E24, RP4-569D19,
RPLP0P2, RPSAP48, RRBP1, RSAD2, SAMD9, SAMD9L, SBK1, SCLY, SELL, SEMA4D, SEPTIN7P2, SERTAD4, SESN3, SFRP4, SGCD, SHC4, SIGLEC1, SIRAL2, SLAMF7, SLC12A5, SLC14A1, SLC40A1, SLC5A3, SLC6A1, SLIT3,
SLN, SMAP2, SMG1P7, SMOC2, SORL1, SP100, SP110, SPARC, SPECC1, SPG7, SRRM4, SSPN, ST6GAL1, ST6GAL2, STARD5, STAT1, STK10, STK38L, STUM, STX7, SULF1, SUSD5, SVIL, SYNPO2, SYNPO2L,
SYT12, SYTL2, TAGLN, TARM1, TCF7, TENT5C, TGFB2, THBS2, THRB, TIMP2, TLR1, TLR7, TMEM130, TMEM131L, TMEM178B, TMEM47, TMEM71, TMEM78, TMPRSS4, TNFSF13B, TNR, TNS3, TP53INP1, TPH1, TRAF1,
TRAF3IP3, TRAF5, TRANK1, TRIM22, TSC22D1, TSPAN2, TTLL7, UACA, VCAM1, VCAN, WFDC1, XAF1, XBP1, XKR4, YPEL2, ZMAT1, ZNF19, ZNF302, ZNF585B, ZNF704, ZNF83, ZPR1

Down-regulated or lower (497):
RPS20, KLF9, RPS2, ADIPOR2, ITGB1, C1R, SLC38A2, EMP1, TMEM33, ZBTB20, CD93, THBS1, RBMS1, ADH1B, PTPRM, GFPT1, MYO1B, DYNC1H1, RPL37, AHNAK, VEGFA, WIPF2, HSPA4, PPP1CB, C7,
RPL10, SORBS1, SLC39A8, ATP11A, PDLIM5, HK2, DLC1, HIPK3, SLC25A3, CFLAR, XIRP2, PCNX1, VGLL3, RHOBTB3, FSTL1, SLC44A1, MYL3, SZT2, RPL39, GAS7, SOD2, RPS12, TMED7, CFH, CANX,
EPAS1, H3-3B, DDX3X, RPL21, FLT1, ACTN2, ENO1, RPL7A, JADE1, FNDC3B, ZBTB38, HSD17B12, SRRM2, LOX, TMBIM6, CKM, SPCS3, AGO2, MACF1, SPTBN1, ELOVL6, SFTPC, WSB1, ANK3, ANKRD30BL,
FOSL2, BIRC6, AFF4, IPO7, DDIT4, RPL15, PDE4D, VPS13D, RPL12, EDNRB, SERINC1, CMYA5, ELOVL5, LPL, FCGBP, MTRNR2L6, SERPINE1, CALCRL, COL4A4, EEF1A1, BPNT2, DPYSL2, SMG1P3, ADAM32, MTRNR2L8,
CD164, APOLD1, MKLN1, GBE1, ATP2A2, APLP2, MPV17L, RPL31, G3BP1, ANKRD1, PRKAR2B, IL6ST, SCD, YWHAZ, TM9SF3, EIF4G2, LYVE1, PRKDC, TRAM1, PKHD1L1, AGFG1, CDH19, NDRG1, PI15, MYH7,
PSAP, COL4A2, CYBRD1, ABLIM1, LAMC1, TNNT2, NRAP, IGF2, PLPP3, ADAM9, UBR4, STAT3, EIF1, BTBD9, CTSB, MYH6, LDLR, RPL6, MYOM1, MGST1, SAT1, RACK1, HIF1A, NEDD9, IGF1,
RPL27A, MAP1B, PTPRB, LAMA2, CRYBG3, CAV1, MYBPC3, LMAN1, TUBB, HSPG2, ABCC9, SDCBP, RPS6, ACTR3, KCTD12, PDE4DIP, SON, PABPC1, LDHA, LRP1, ABCA1, JAK1, ZNF354B, AC013461, SFTPB,
ATL3, PALM2AKAP2, RPS18, CTNNA1, VIM, MAP4, ACACB, TMSB4X, ARRDC3, GAPDH, TLN1, RPS27, MTUS1, ZFAND5, FADS1, HECTD1, TPM1, ENAH, ACTB, TNS1, TEAD1, KTN1, SH3PXD2A, TPT1, HDLBP,
APP, ANXA5, CYP1B1, IL1R1, ADIPOQ, NFIC, TACC2, NRP1, PAPOLA, PTBP3, EEF1G, XIRP1, PCBP2, YWHAG, NKTR, ZBTB16, CTNNB1, NDRG4, SYNCRIP, PLIN4, SMAD2, DDX21, CAPN2, MAVS, PTP4A2,
RPL34, ADAMTS9, RPL41, PPEF2, RHOQ, MRTFB, HSP90AB1, RPS11, WNK1, GPAM, PPFIBP1, ACLY, BMPR2, TMT1A, LPIN1, RPL9, RDX, FTH1, ANXA2, PGK1, ALDOA, NFIA, ACSL4, FHL2, TAF1D,
IGF2R, HNRNPK, ZC3H11A, SMG1, RPS3A, AKAP13, F13A1, YBX1, RYR2, PCDH9, ACSL1, PECAM1, IL33, TIMP3, MYCBP2, WDR74, VWF, RPL3, RPLP0, SLC16A7, RPL17, FTL, SELENOP, MTRNR2L12, PDGFRB,
STAB1, PLCG2, SCARB2, ADAMTS4, CSDE1, ACTR2, DES, BNIP3L, HNRNPU, SPARCL1, NPM1, MRPL42, ATP5F1A, PKM, GASK1B, ENG, QKI, COL4A1, MTRNR2L1, ATP2B4, TNXB, DOCK9, DCN, SPAG9, RPL19,
NUDT4, TRPM7, FKBP1A, FASN, CLMP, OSMR, FLNA, ABCA9, COL6A3, RPL5, KIF5B, LAMB1, PALLD, ADAMTS1, RPS15A, RPL13A, TRIP12, INSIG1, EMP2, ECHDC1, ATP5F1B, PIK3R1, LPP, MPRIP, TFPI,
PLEC, RPS23, PLA2G2A, ARHGAP5, ROCK2, TPM4, AKAP12, ZFP36L1, NFAT5, NFIB, RP11-777B9, LDHB, TGM2, POLR2J3, NID1, ELL2, GNAS, TGFBR3, ITGAV, RTN4, DDX5, FKBP5, HSPB7, HSP90AA1, APOL6,
MRC1, PDK1, SLC39A14, ZNF106, PLOD2, GPX3, STON1, RPL32, SSR3, SFTPA2, H3-3A, EEF2, MBNL1, SH3GLB1, MME, CCNL1, PTPRG, ACACA, SRSF11, FGF7, FZD4, STOM, RHOB, SLC34A2, ARHGAP29,
RPL4, PCSK5, ATP1A1, SLC25A36, CD46, TNPO1, TRIO, LARP4, RPL13, TGFBR2, BCAT1, CD163, EIF4A1, IGFBP4, TMEM165, TMEM245, CLTC, GLUL, ABCA6, PDK4, BZW1, CSNK1A1, CD44, HAPSTR1, PLLP,
SCN7A, CALU, ACTG1, RPS8, ZFHX3, NUP58, SLC8A1, CAST, NCKAP1, RPL37A, EIF4B, STEAP4, UBC, REV3L, AP000769, RIMBP3C, MDM2, RPLP1, PHLDB2, ITGA5, TACC1, CTSC, CRYAB, RPL7, LRRC58,
NEBL, TANC1, TFRC, GOLGA4, PTMA, STARD7, TXNRD1, PRKAR1A, CRISPLD2, LAMA5, ATP13A3, ZNF638, SFTPA1, RPS24, NRSN1, RPS7, CD36, YBX3, LIFR, WDR26, HIPK2, C3, B2M, LRRFIP1, NAMPT,
HNRNPH1, PDS5A, RO60, IRAK3, PER1, HNRNPA1, PANK3, ARHGEF12, ASPH, PPARGC1A, KMT2C, PLIN2, CAMK2D, HUWE1, SACK1A, NDUFS1, PTEN, PDGFRA, CDC50A, TCF4, OSBPL8, LRRK2, FLNC, PIK3C2A, AFDN,
CPM, CPEB4, PTX3, USP34, IGFBP3, TAOK1, IL33R, MATR3, CPD, NUFIP2, PICALM, SERBP1, CLIC4, CD59, SSR1, PTP4A1, NR4A1, TOR1AIP2, ADGRF5, CAV2, OBSCN, IQGAP1

Study: GSE64486
